Organism: Homo sapiens
Source: Harmonizome dataset Tahoe Therapeutics Tahoe 100M Perturbation Atlas
Set type: drug perturbation
Association: gene-drug perturbation associations by differential expression of gene following drug perturbation
Measurement: gene expression by RNA-seq

Increased expression (100):
ERRFI1 SERPINE1 LDHA PTPN12 MT2A RPL3 GPRC5A CAPRIN2 PSD3 RUNX1 TXNRD1 BCAR3 EZR BIRC3 PLEKHA4 ANGPTL4 RPS4X NT5E TNFRSF6B ADAR TPM4 EIF2AK2 YWHAQ RPL13A NPAS2
HLA-B PHLDA1 PLEC MYH9 NFKBIA SLK YBX3 ERO1A RPL18A APLP2 DDX41 MYL12A HNRNPU SVIL AMPD3 FTH1 APP CEP250 KRT18 TMSB4X TNIP1 RPL37 RERE H1-0 DDX17
PYGL MACF1 DPYSL2 ACTN1 VEGFA F2R HNRNPA1 CXCL8 ITGB1 SRRM2 HIVEP3 PLAU SDC4 RTTN ERBIN MT1X DSCAM TPM3 GPAT3 KMT2E PPP1R15A ARL4C SLC20A1 PGK1 CXCL1
RFFL SLC4A7 SDCCAG8 USP11 MT1E BIRC2 BAZ1B CXCL2 MSN GCLM SPAG9 MTR KTN1 IER2 EIF3A ATP2B4 EEF2 AHNAK2 DNAJC5 AREG CACNG8 FLNB HSP90AB1 HLA-A RPL11

Decreased expression (100):
- GAPDH (glyceraldehyde-3-phosphate dehydrogenase)
- TMSB10 (thymosin beta 10)
- VIM (vimentin)
- HSP90B1 (heat shock protein 90 beta family member 1)
- HSPA5 (heat shock protein family A (Hsp70) member 5)
- DLG1 (discs large MAGUK scaffold protein 1)
- EHBP1 (EH domain binding protein 1)
- NFAT5 (nuclear factor of activated T cells 5)
- IL1RAPL1 (interleukin 1 receptor accessory protein like 1)
- SCD (stearoyl-CoA desaturase)
- GBE1 (1,4-alpha-glucan branching enzyme 1)
- CD44 (CD44 molecule (IN blood group))
- SEMA3C (semaphorin 3C)
- TP63 (tumor protein p63)
- CSMD3 (CUB and Sushi multiple domains 3)
- EFNA5 (ephrin A5)
- IMMP2L (inner mitochondrial membrane peptidase subunit 2)
- SRGAP1 (SLIT-ROBO Rho GTPase activating protein 1)
- CADM2 (cell adhesion molecule 2)
- EGFR (epidermal growth factor receptor)
- TNS3 (tensin 3)
- MYOF (myoferlin)
- INTS6 (integrator complex subunit 6)
- PABPC1 (poly(A) binding protein cytoplasmic 1)
- RPS27A (ribosomal protein S27a)
- EPHA4 (EPH receptor A4)
- UAP1 (UDP-N-acetylglucosamine pyrophosphorylase 1)
- KCNMA1 (potassium calcium-activated channel subfamily M alpha 1)
- AHNAK (AHNAK nucleoprotein)
- AEBP2 (AE binding protein 2)
- TSC22D1 (TSC22 domain family member 1)
- HDAC9 (histone deacetylase 9)
- HERC4 (HECT and RLD domain containing E3 ubiquitin protein ligase 4)
- MAP4 (microtubule associated protein 4)
- LRRC49 (leucine rich repeat containing 49)
- PTMA (prothymosin alpha)
- MBNL2 (muscleblind like splicing regulator 2)
- NEK10 (NIMA related kinase 10)
- RPS24 (ribosomal protein S24)
- ZMYND8 (zinc finger MYND-type containing 8)
- SPDYA (speedy/RINGO cell cycle regulator family member A)
- KDM4C (lysine demethylase 4C)
- TANC2 (tetratricopeptide repeat, ankyrin repeat and coiled-coil containing 2)
- ANKHD1 (ankyrin repeat and KH domain containing 1)
- DOCK11 (dedicator of cytokinesis 11)
- SLC39A10 (solute carrier family 39 member 10)
- P4HB (prolyl 4-hydroxylase subunit beta)
- SLC25A36 (solute carrier family 25 member 36)
- PLSCR1 (phospholipid scramblase 1)
- CFAP299 (cilia and flagella associated protein 299)
- CLIP2 (CAP-Gly domain containing linker protein 2)
- BRWD1 (bromodomain and WD repeat domain containing 1)
- MBD5 (methyl-CpG binding domain protein 5)
- FNDC3B (fibronectin type III domain containing 3B)
- LRPPRC (leucine rich pentatricopeptide repeat containing)
- FNIP1 (folliculin interacting protein 1)
- GCNT2 (glucosaminyl (N-acetyl) transferase 2 (I blood group))
- USP34 (ubiquitin specific peptidase 34)
- UBC (ubiquitin C)
- LOC112694756 (uncharaterized LOC112694756)
- IFIT2 (interferon induced protein with tetratricopeptide repeats 2)
- SP100 (SP100 nuclear body protein)
- TMEM123 (transmembrane protein 123)
- AP3B1 (adaptor related protein complex 3 subunit beta 1)
- PIK3C2A (phosphatidylinositol-4-phosphate 3-kinase catalytic subunit type 2 alpha)
- DYM (dymeclin)
- PTPRJ (protein tyrosine phosphatase receptor type J)
- BABAM2 (BRISC and BRCA1 A complex member 2)
- WASF2 (WASP family member 2)
- VDAC1 (voltage dependent anion channel 1)
- KDM4B (lysine demethylase 4B)
- APOLD1 (apolipoprotein L domain containing 1)
- ANXA1 (annexin A1)
- PTPRF (protein tyrosine phosphatase receptor type F)
- DENND1A (DENN domain containing 1A)
- SLC20A2 (solute carrier family 20 member 2)
- TAS2R14 (taste 2 receptor member 14)
- SNX14 (sorting nexin 14)
- RACK1 (receptor for activated C kinase 1)
- PTPN1 (protein tyrosine phosphatase non-receptor type 1)
- NAV2 (neuron navigator 2)
- WARS1 (tryptophanyl-tRNA synthetase 1)
- RPL7A (ribosomal protein L7a)
- RPL36A (ribosomal protein L36a)
- SLCO1B3 (solute carrier organic anion transporter family member 1B3)
- SEMA3A (semaphorin 3A)
- HMGA1 (high mobility group AT-hook 1)
- SLCO1B3-SLCO1B7 (SLCO1B3-SLCO1B7 readthrough)
- THSD4 (thrombospondin type 1 domain containing 4)
- UBAP2 (ubiquitin associated protein 2)
- GNB1 (G protein subunit beta 1)
- ZFP36L1 (ZFP36 like 1 zinc finger CCCH-type)
- HOMER1 (homer scaffold protein 1)
- MCTP1 (multiple C2 and transmembrane domain containing 1)
- SLC38A2 (solute carrier family 38 member 2)
- FBXO11 (F-box protein 11)
- ZCCHC7 (zinc finger CCHC-type containing 7)
- RPL31 (ribosomal protein L31)
- ACTG1 (actin gamma 1)
- RPS6 (ribosomal protein S6)

Gene set: Artesunate_MIA PaCa-2
Artesunate perturbation in MIA PaCa-2 cell line (Tahoe Therapeutics)
